Gene list: CPC013 VCAP 24H-1495-0136-10.0
Species: Homo sapiens
Database: Enrichr library LINCS L1000 Chem Pert
Set type: genes differentially expressed after treatment with a drug or compound
Resource: https://clue.io/

Up-regulated or higher (48):
ADGRB3, ADRA1A, ALDH6A1, APBB2, APOC4, ASB4, ASGR2, ASMT, ATRX, ATXN3L, ATXN7L1, AZI2, B3GALT1, BABAM2, BLNK, BLOC1S1, BNC2, BNIP3L, BTC, CASKIN2, CASP10, CCDC92, CCL5, CDHR1, CEP97,
CHD3, CIB2, CPNE3, DNAH3, DNAJC4, EHD1, EHMT1, FAM114A2, FOXG1, GOLPH3L, GTF2E2, HEMK1, HESX1, IL16, MAN2B1, RAB27A, RETREG2, SPX, TMEM97, TP53, UFM1, UTP25, YJU2

Down-regulated or lower (103):
ITGB4 VEGFA PPP1R14B WASHC3 NOX1 P2RY14 RELB MAP4K1 IMPDH1 TBX10 MTHFD2 ZNF79 IFNA14 RREB1 LPCAT4 MYO10 KDM4A EPB41L1 PRDM9 ADRA2A EPHX2 ALOX5AP FBXO9 ZNF783 DTX2
ASAP2 TCF12 ITPR1 IL12A CASP1 EDA2R CTTN NPY NPEPL1 ARHGEF18 TM4SF1 KIF22 POLB NRSN2 PPP4C ZCCHC24 PRX NOX4 SLC27A3 P2RY2 RPA1 TGM2 HAVCR1 LHX1 TAX1BP1
ZNHIT3 PKLR ZNHIT2 DTNA DCAF11 PGAM1 ITIH4 INF2 ZNF787 TAF4 CAD ACLY ZNHIT6 ABAT HIC2 HSPG2 KLK13 WFDC8 YIPF1 IL22RA1 ID3 TBC1D1 ZNF492 BTD PRDM5
TAFAZZIN MPP3 RBCK1 ID4 TAPBPL SMYD3 ADARB1 CALU SMC3 IGHM PRR14 REEP4 NTRK2 NPHS1 TEAD3 PRAMEF11 RTN3 EZH2 CRLF1 TAF6 KRT16 PPIA SLC29A1 MFNG INPP5D
NPAS2 BNIP3 MVB12B
